# Amlodipine-19 mg/kg in Corn Oil-Rat-Liver-3d

Organism: Rattus norvegicus
Source: Enrichr library DrugMatrix
Set type: genes differentially expressed in rat or human cells and tissues after a compound
Resource: https://ntp.niehs.nih.gov/drugmatrix/

Up-regulated or higher (310):
Bmp1, Mif, Gadd45a, Or7a38e, Dcn, Txnip, Tuba1b, Nfe2l2, Gk, Mrps28, Ctsh, Mbl1, Gdf15, Psmb10, Cyp2c6, Cpb1, Smpdl3a, Rps3a, Stap2, Usp5, Hp, Lamtor2, Akr1a1, Fos, Ak2,
C4bpb, Anapc2, Ube2z, Tsc22d1, Capn6, Cyb5a, Gpnmb, Tmem97, Pnpla2, Cyp2c22, Fxyd2, Rnf114, Txn1, Acaa1b, Tmem14c, RGD1565157, Coa5, Prph, Rps17, Mpc1, Egr1, Uqcc2, Msrb1, Scp2, Stard10,
Mmp14, Mvd, Amy2-ps2, Fabp7, Erap1, Adamts1, Bet1, Tmt1a, Ppp1r3c, Rpsa, Psmd3, Col18a1, Ppa1, Idi1, Pdk4, Cyp2a2, LOC120101643, Rps5, Tap1, Eef1b2, Tat, Asgr2, Bri3, Ube2l6, Uox,
Clpx, Serping1, Timm8a1, Proc, Tyrobp, Acp3, Anapc5, Map2k5, Sert1, Hmgcr, Gch1, C1qc, Ifi35, Cdh1, Hacl1, Ppp2r1b, Junb, Pnrc1, Selenof, Rps10, Ppp1ca, Larp4b, Aif1, Nit2, Cxcl9,
Lrp1, Klf6, Alad, Zfp36l1, Plbd2, Tst, Arg1, Tpt1, Rpl35a, Slc22a18, Acly, Lamtor1, Nop10, Mpst, Hmgb1, RT1-DMb, Cxcl1, Atf3, Prdx1, Ccs, Cyp51, Mtarc2, Farsb, Acox2, Sc5d,
Abhd14b, Id2, Psmb4, Icam1, Tnfaip1, Vmp1, Nsdhl, Dram2, Gstm1, Pts, Akr1c14, Gchfr, Copz1, Cpa1, Sdf2l1, Stmp1, Gsta2, Rpl12, Ncln, Ier2, ELA2, Sigmar1, Msmo1, Jun, Fasn,
Insig2, Mrps16, Rpl13a, Arf4, Ehhadh, Tnfsf12, Srsf11, Popdc2, Rps20, Maf1, Rpl32, Rps11, C9, Cp, Apol9a, Fads1, Zfp36, Herpud1, LOC690768, Ndufs6, Map3k12, Rmnd1, Psme2, Zfp638, Ccl22,
Clta, Mvk, Kdelr1, Ca3, Ccl6, Glul, Atp5po, Bsg, Sar1b, Tprg1l, Hhex, Ndufs2, Pth2r, Comt, Sec11a, Chka, Hypk, Eln, Cyp3a23-3a1, Srd5a2, Itih4, Cpt1a, Dpys, Sult1e1, Plac8,
Serpina10, Sparcl1, LOC302085, Tspan31, Hsd17b10, Hibch, Upp1, Apoa1, Serpina3n, UGT1A6, Glyatl2, Trappc6a, Canx, Apcs, Erlin1, Uqcrh, Rps7-ps20, Mgmt, Acta2, Tars1, Cct2, Amfr, Ang, Akr1d1, Tacr1,
C2, C4bpa, Grpel1, Btg2, Slc19a2, Pemt, Psmd2, Mat1a, Nr0b2, Ran, Ctss, Slc22a1, Ciao2a, Pdia3, Cpeb4, Atp5mf, Pxmp4, Fads2, Wbp2, S100a4, Manf, Vps29, Slc10a1, Rpl18, LOC100910973,
Rdh11, Irf1, Hmgcs1, Ebp, Pianp, Acsl4, Rarres2, Pfdn5, Orm1, Fth1, Tmem205, Sod1, Cd74, RT1-Da, Inpp5d, Myc, Plau, Aadat, Tmem256, Fmo5, Cela1, C1s, Acss2, Enc1, Psmb9,
Adhfe1, Bcas2, Ly86, Gc, Clps, Fdft1, Cd302, Apoa2, Ifrd1, Lyz2, C1qa, Plg, Hspa8, Sycn, Rcl1, Agt, Timm10, Lypla1, Degs1, Akap4, Ugdh, Ghr, Cideb, Pmvk, Pfkfb1,
C1qb, Stat2, Psme1, Atp6v0b, Fgfr1, Ppm1a, Prodh1, Tpsb2, Gck, Pla2g1b

Down-regulated or lower (290):
Abat, Abcc2, Abhd17c, Acaa2, Acad8, Acadl, Acadm, Acox1, Acsl1, Actl6a, Acy1, Adh1c, Adi1, Adipor2, Adora3, Adtrp, Afg3l2, Agxt2, Ahcy, Akr7a3, Alb, Alcam, Aldh3a2, Apoc1, Apoe,
Asgr1, Asic3, Atp5mc2, Atp5mc3, Atp5pb, Atp6ap2, Avpr1a, Azgp1, Babam2, Banf1, Bkgd, Bola1, Btbd2, Bzw1, C13h1orf115, C3, Cavin3, Cbs, Ccdc126, Ccdc47, Cdc42, Cdo1, Ces1c, CES5, Chmp5,
Cisd1, Cisd3, Clk4, Clp1, Cmc1, Cops4, Cops6, Cox5a, Cox7b, Cpb2, Cpn1, Creg1, Crem, Crot, Csad, Cul3, Cycs, Cyp1a2, Cyp2c11, Cyp2e1, Cyp2f4, Cyp3a18, Cyp4f6, Cyp7a1, Dapk1,
Ddc, Ddx6, Decr1, Dgat2, Dhtkd1, Dmgdh, Dnajc3, Dpp4, Dpyd, Echdc2, Echs1, Egfr, Eif5, Eif5b-ps1, Emc10, Emc3, Ephx1, Ephx2, Etf1, Ethe1, F5, Fabp1, Fbp1, Fbxo9, Fbxw5,
Fetub, Fkbp11, Ftcd, Furin, G0s2, G6pc1, Gamt, Gars1, Gbe1, Gckr, Gclc, Gclm, Ghdc, Gjb1, Glod5, Gnmt, Grhpr, Gsta3, Gstt3, Gucy1b2, Hao2, Hmga2, Hmgn1, Hnrnpm, Hrg,
Hsd17b2, Hsd17b6, HSD3B, Hspa5, Hspb3, Hspe1, Ibsp, Inhbe, Ip6k1, Irak1, Isca2, Jtb, Katnbl1, Kcna2, Pnp, Kmt2b, Kynu, Lamp2, Larp7, Lcat, Ldhal1, Lman1, LOC100125365, Mat2b, Mdh2,
Mgat4b, Micos10, Mpnd, Mrfap1, Mrpl16, Mrpl17, Mrpl28, Mrps33, Mrps5, Mst1, Mtch2, Mxd4, Myd88, Naxd, Ndufa3, Ndufa5, Ndufb10, Ndufb5, Ndufb7, Ndufv2, Nfib, Nme2, Nnt, Nomo1, Nrep,
Nudt7, Osgin1, Otc, P4hb, Pbld1, Pck1, Pdia4, Pdia5, Pdlim1, Pecr, Perp, Pgap6, Pgk1, Pgrmc1, Phb2, Phpt1, Pigr, Pitpnb, Pkig, Plpp3, Plrg1, Pon1, Ppcs, Prdx4, Prelid1,
Prkd3, Prodh2, Psma4, Psmb3, Psmc2, Psmd5, Psme4, Psmg1, Pttg1ip, Pxmp2, Rab11a, Rab5if, Rbm25l1, Rbm8a, Rbp1, Reln, RGD1561181, RGD1565889, Rida, Rnase4, Rnls, Rpl10, Rpl10a, Rpl39, Rpl6,
Rps15, Rps6, Rrp7a, Samm50, Sccpdh, Sdc2, Sdhb, Sec11c, Sec63, Selenbp1, Selenop, Serf2, Serp1, Serpina11, Serpina3c, Serpina3m, Serpind1, Sft2d2, Slc25a30, Slc27a2, Slc37a4, Slc39a8, Slco1a1, Smad5, Smim14,
Smpd1, Snrnp25, Snx3, Sparc, Spop, Srd5a1, Ssna1, St3gal6, Stac3, Stt3b, Sult1a1, SULT1C1, Sult2a1, Sypl1, Tbca, Tcp1, Timm13, Tln2, Tmbim6, Tmed9, Tmem176a, Tram1, Tsku, Ttn, Txndc15,
Ugp2, Ugt2b15, Upb1, Uqcrc2, Urah, Urod, Vdac3, Vkorc1, Vps51, Vtn, Wbp1l, Wdr13, Wfdc2, Wsb2, Xpo7
